Liver RNA M5 Module (Green) PMID26900923
Homo sapiens, Enrichr library HDSigDB Human 2021

Study: PMID:26900923
Set type: gene signatures collected for Huntington's disease research
Resource: https://www.hdinhd.org/

Genes (216):
ABHD14B, ABT1, ACAA1, ACBD6, AHDC1, AIFM3, AKR7A2, AKR7A3, AKR7L, AKT1S1, ALDH16A1, APOA5, APOE, ATP5F1D, ATP6V0C, AUP1, B4GALNT1, BCKDHA, BLVRB, BOLA1, BORCS6, C1QTNF4, C2CD4D, CAMK2N2, CBARP,
CCDC107, CCDC22, CCDC85B, CDC50B, CENPB, CHCHD10, CHCHD7, CHMP4B, CHMP4BP1, CHPF, CLASRP, CLDN3, CLPTM1, COQ8B, COX6A1, COX8A, CPN1, CRLF2, CSNK1G2, CST3, DAZAP1, DCTN2, DCTPP1, DGAT1, DGCR6,
DGCR6L, DPM3, DRAP1, DTD2, DUSP28, EGLN2, EIF3J, EMC10, ENDOG, ESRRA, EVA1B, EXOSC4, F12, F8A1, F8A2, F8A3, FAAH, FAM174A, FBRSL1, FBXL15, FBXL6, FBXW4, FBXW9, FDX2, FTL,
FUCA1, FXN, GALK1, GGNBP1, GINS4, GTPBP6, H2AC4, H2AC8, H2AJ, H2AZ1, H3-3A, H3-5, HPN, IER5L, IGFBP4, IL17RC, IL3RA, INO80B, IRF2BP1, IRF2BPL, JUND, KEAP1, KLC4, LSM2, LSM4,
MBD6, MCRIP2, MED25, METRN, METTL26, MIF, MOSPD3, MRI1, MRPL52, MRPS26, NAPA, NDUFA6, NDUFAF8, NDUFB2, NFKBIL1, NME3, NOP53, NPEPL1, NR2F6, NSMCE3, NTMT1, OGFOD2, OSTF1, PACSIN3, PCYT2,
PEMT, PEX14, PGLS, PHB2, PIH1D1, PIK3R2, PINK1, PIR, PLK5, POLDIP2, PPP1R16A, PPP1R35, PPP1R37, PPP4C, PRICKLE3, PSMG4, PTMS, PUSL1, RBFA, REEP6, REX1BD, RNASEH2C, ROMO1, RPL12, RPL36,
RPLP1, RPS10, RPS16, RPS2, RSPH3, SAFB2, SCAND1, SCARF2, SELENOH, SF1, SF3B5, SGTA, SIRT2, SLC16A11, SLC25A1, SLC25A10, SLC25A28, SLC2A8, SLC7A6OS, SNHG20, SNHG8, SNRPF, SPNS1, SPR, SRSF9,
TEX264, THAP7, TIMM23, TIMM23B, TLE2, TMEM11, TMEM134, TMEM191B, TMEM191C, TMEM238, TMEM42, TMEM82, TOR1A, TOR2A, TPGS1, TPST2, TRADD, TRIM41, TRMT1, TRNAU1AP, TSEN34, TSPO, TTC36, TUSC1, TXNDC15,
TZMP1, UBXN6, UQCRQ, WBP2, YIPF3, ZFYVE19, ZNF428, ZNF444, ZNF580, ZNF622, ZNF653, ZNF688, ZNF771, ZNF787, ZNF865, ZNRD2
